# Pralidoxime Chloride-48 mg/kg in Saline-Rat-Heart-3d

Organism: Rattus norvegicus
Source: Enrichr library DrugMatrix
Set type: genes differentially expressed in rat or human cells and tissues after a compound
Resource: https://ntp.niehs.nih.gov/drugmatrix/

Up-regulated or higher (316):
Sh2b1, Ppfibp1, Jun, Mybpc3, Sptbn1, Cd63, Hdac5, Acta1, Eif4e2, Psmb3, Rraga, Clic4, Eif4a1, Tle5, Kdelr2, Clpp, Cox5a, Retsat, Tob2, Ctbp1, Slc38a2, Irf2bpl, Plin3, Ndufs7, Ehd2,
Ybx1, Ak3, Slc4a3, Hspb7, Laptm4b, Ola1, Psmb7, Acox1, Psme2, Ckm, Akt1, Sod2, Slc2a4, Lhfpl6, Snx3, Cavin3, Itgb1, Sparc, Fkbp1a, Retreg1, Slc25a3, Tbce, Lrpprc, Ap2m1, C1qbp,
Il2rg, Tfrc, Mrps18b, Cryab, Ccnd2, Ccdc47, Dsp, Plpp3, Agpat1, Npm1, Armc10, Clic2, Tpm4, Slc16a1, Rxrg, Grn, Hnrnpa1, Hfe, Mrfap1, Atp5mc2, Src, Tfam, Trak1, Spop, Hipk1,
Slain2, Wbp2, Ifrd1, Tuba1b, Cox6a2, Nnt, Psme4, LOC120101643, Samm50, Tnks2, Strn4, Rps6, Apoo, Cox14, Plat, Coa5, Fh, Hspb6, Eln, Cited4, Dennd2b, Col4a1, Hacd1, Anapc2, Adamtsl4,
Bsg, Ddx1, Spink8, Rack1, Enc1, Hnrnpk, Rbm10, Pecam1, Mtarc2, Schip1, Rps3a, Pdlim3, Dstn, Pde4dip, Nexn, Phldb1, Osbpl9, Fmc1, Fahd2a, Lamb2, Rpl10a, Adamts1, Rmnd5a, Lrp1, Man2c1,
Srsf5, Rab6a, Myadm, Smpd1, Dlat, Rrad, LOC100125365, Ndrg4, Slc25a20, Fyco1, Jam2, Ehd4, Ldha, Ap1s2, Eif5b-ps1, Psme1, Derl1, Mtus1, Serping1, Pfkm, Lcp1, Sert1, Rnf10, Egr1, Hrc,
Casq1, Btg2, Ndufb10, Isca1, Pacsin2, Depp1, Tmem14c, Anxa1, Vdac3, Junb, Dynll1, Bckdk, Phlda1, Dab2ip, Kat2b, Txnip, Ppp2r1b, Cast, Dot1l, Tmed2, Ccng1, Fbxw11, Arap1, Idh3g, Xirp1,
Ndufa10l1, Tagln2, Pitpnb, Dcn, Plcg1, Prpf6, Bola3, Rab11a, Sertad1, Canx, Fos, Acaa2, Cox17, Tmem134, Akr1a1, Ackr3, Cxcl1, Atp5mc1, Vegfb, Ndufb8, Pkp2, Bag3, Emc10, Cisd1, Obscn,
Tmed7, Dennd5a, Ppp1cb, Brd2, Tln1, Tnni3k, Trim63, Sema6d, Zfp91, Hectd1, Ldhal1, Cxcl9, Gadd45a, Atf3, Map2k1, Ltbp4, Nedd4, G0s2, Acsl1, Per1, LOC100910973, Iars1, Ostf1, Gja1, Eef2,
Lix1l, Mmrn2, Zfp36, Cycs, Wsb2, Atp5pb, Prdx2, Psmd11, Cebpd, Vdac2, Spag9, Hspb8, Tpt1, Psmc1, Ptgfrn, Arl6ip5, Cops4, Rpl10, Cd36, Tmem50a, Myh9, Clk4, Uqcrc2, Phb2, Dlc1,
Morc3, Arhgap21, Col5a3, Nek7, Poglut3, Tyrobp, Klf4, Vim, Abcb6, Zfp330, Kmt2b, Pdlim1, Wdr13, Esam, Naxe, Echs1, Septin2, Actn2, Cidea, Psma1, St3gal5, Tjp1, Arhgap18, Chchd3, Acy1,
Pgm2, Fxyd2, Lmcd1, Slco2b1, Smim7, Flna, Gpat4, Atp5po, Lmod2, Ccl2, Acta2, Csrp3, Ppp1cc, Cavin1, Psmc2, Usp2, Oxa1l, Cox7b, Prdx1, Enpep, Acadvl, Zeb1, Fhl2, Ccn2, Kansl2,
Mapk1, Coq3, Smad5, Abra, Ramp2, Fgl2, Tnnt2, Pdk4, Cd74, Tmem65, Mrps9, Bckdhb, Ldhb, Neurl2, Cav1, Cpeb4

Down-regulated or lower (284):
Papss1, Rarres2, Baat, Scn4a, Selenoh, Rps15, Arl2bp, Sgcb, Cox8b, Lamtor4, Penk, Mrpl15, Emc6, Ndufb7, Col6a3, Rd3l, Klf9, Ca14, Rpp14, Tnfsf12, Dlg1, Pgm5, Triobp, Pnrc1, Fam111a,
Rere, Nudt4, Micos10, Mrpl41, Col14a1, Eef1b2, Tubb4b, Atp1b1, Mpc1, Serbp1, Fars2, Ybx3, Thap3, Mrps12, Ikzf5, Hmgn1, Glul, Pcbp1, Folr1, Uba2, Dst, Ivd, Atp5mc3, Mfge8, St3gal6,
Csnk1d, Timm17a, Mrpl53, Ndufa5, Ndufa3, Pabir1, Ibsp, Mrps35, Mrps27, Cs, Amhr2, Dmac2, Tagln, Nrbp1, Bag1, Ldaf1, Ppp1r18, Rpl21, Psenen, Mlip, Dram2, Os9, Rpl32, Pkig, Rpl23,
Auh, Agl, Mtx2, Ier2, Krcc1, Tpd52l1, Alas1, Cfl1, Dync1i2, Slc4a1ap, Gpc1, Vps51, Ran, Ddit4l, Sars1, Trim72, Ugp2, Eif5, Mag, Pmvk, Ppp1r3c, Smap2, Timm21, Ndufb11, Msl3,
Mavs, Ube2j2, Tmpo, Pecr, Sypl1, Hikeshi, Fam162a, Fcf1, Ndufs6, Sorbs1, Gnao1, Kcna2, Atp6v0b, Glod5, Tns1, Swi5, Ndufb5, RT1-Da, Rps11, Mfn2, Zc3h15-ps3, Pccb, Usp5, Churc1, Popdc2,
Cops9, Myl3, Mgp, Dnajc9, Pgk1, Itga7, Card19, Gpx3, Ppp2cb, Adora3, Sln, Jade1, Tomm20, Azi2, Gtf2h5, Trappc13, Hcfc1r1, Mrpl4, Rpl39, Clpx, Mccc1, Nptxr, Ephx2, Rpl6, Cpd,
Psmd6, Ldb3, Kgd4, Gnb1, Pts, Atp5f1a, Wdr83os, Psma4, Ptpn11, Mtmr2, Timm10, Prph, Hspa5, Mrps30, Mbd3, Fundc1, Aqp7, Tpm2, Nop10, Sh3bgr, Ndufs2, Acot13, Maf1, Mylk3, Atp5f1c,
Uqcc2, Cdc42, Uqcrh, Suclg1, Aldh6a1, Arl8b, Ankrd46, Rnase4, Perp, Rps5, Sdcbp, Zfand6, Mat2b, Cxxc5, Doc2g, Atp9b, Rab5if, Sar1b, Ubqln4, Tnni3, Mrps33, Ghdc, Tpm1, Ece1, Lamp1,
Tmem38a, Bzw1, Cox7a2l, Clta, Decr1, Nlgn2, Hspa8, Hadh, Egln1, C18h18orf32, Hprt1, Bud31, Faap24, Vps72, Babam2, Crym, Pgam1, Scn7a, Mrpl30, Rpsa, Mrpl45, Cavin2, Asic3, Btbd1, Pcca,
Coq7, Ubl3, Cops6, Habp4, Inhbe, Ywhae, Dcxr, Mrpl16, Mrps5, Fitm2, Nap1l4, Pole4, Qki, Alpk3, Mmp2, Irf9, Shmt2, Nfib, Use1, Palm2akap2, Gbe1, Ddx24, Emc2, Pacc1, Amfr,
Rps10, Lias, Dpp7, Inpp5a, Rpl29, Mrps24, Tcf4, Ltap1, LOC494529, Btf3, Tacr1, Pxmp2, Rps8, Pklr, Banf1, Hddc3, Tmem82, Acat1, Psmb4, Hrg, Hadhb, LOC690109, Etfb, Bcas2, Sesn1,
Ilk, Adprhl1, Ptp4a3, Tbca, Atp5mf, Esd, Lage3, Rps17, Plaa
